Organism: Homo sapiens
Source: Enrichr library Sciplex Drug Perturbation Signatures 2025
Set type: genes differentially expressed after treatment with a drug or compound
Resource: https://jaspar.elixir.no/

Up-regulated or higher (500):
AAGAB, ABCC2, ABHD2, ABTB3, ACACA, ACAP2, ACD, ACER3, ACO2, ACOT9, ADAM9, AFG2A, AFG3L2, AFTPH, AGFG1, AHI1, AHNAK2, AKAP9, AKR1C1, AKR1C2, ALCAM, AMFR, ANKMY1, ANKRD11, ANKRD17,
ANKRD26, ANXA1, ANXA2, ANXA8L1, AP2M1, ARHGAP21, ARID1A, ARID1B, ASAP1, ASAP2, ASCC1, ASPH, ASPM, ATAD1, ATAD2, ATAD5, ATG10, ATMIN, ATP1B1, ATP1B3, ATP2A2, B4GALT5, BCL2L12, BICD1, BIRC6,
BLVRB, BMP6, BRCA1, BRD4, BRD7, BRIP1, BTBD2, C1QBP, CALM1, CALU, CAPZB, CBX5, CCAR1, CCDC142, CCDC6, CCND1, CCND3, CCT2, CCT3, CDC42BPA, CDC42SE2, CDK4, CDK5RAP2, CDR2, CELSR1,
CEMIP2, CENPP, CEP112, CEP290, CEP83, CFH, CGGBP1, CHD1, CHD1L, CHD3, CHD4, CHD7, CHN1, CIP2A, CLIP1, CLK4, CMIP, CNNM1, COL4A4, COP1, COX6A1, COXFA4, CPA6, CRADD, CREB1,
CSNK2A2, CST3, CTBP2, CTCF, CTSB, CTSD, CUEDC1, CUL3, CUX1, CXXC1, DCAF10, DCLK2, DDX5, DENND4A, DHRS3, DHX29, DHX9, DIDO1, DIPK1A, DIS3L, DNAJA1, DNAJB14, DNAJC7, DNMT1, DPYSL2,
DUSP16, E2F3, ECE1, ECT2, EEA1, EEF2K, EEIG1, EGFR, EGLN1, EHMT1, EIF2AK2, EIF2B3, EIF3I, EIF5B, EMP2, EP400, EPB41L1, EPB41L2, EPDR1, EXOC4, EXOC6, EXOC6B, EXTL3, EZH2, FAF1,
FANCC, FARSB, FBXW7, FDPS, FGF13, FGFR1, FLNB, FOXO3, FTH1, FTL, FTO, GAPDH, GARRE1, GCLC, GCLM, GCNT2, GLIS3, GLS2, GNAL, GNPDA1, GOLGA3, GOPC, GPC6, GPHN, GPS2,
GPX2, GSK3A, GSR, GSTCD, GTSE1, GUSB, H2AZ2, HABP4, HACD3, HDAC8, HNRNPH1, HNRNPR, HOOK3, HPRT1, HRNR, HS2ST1, HSP90AA1, HSPA1A, HSPA8, HSPG2, IFT122, IGF1R, ILF3, INO80D, INTS9,
IPO11, IQGAP2, IRAK1, ISG20L2, ITFG1, ITGAV, JUP, KATNAL1, KCTD1, KDM6A, KIAA0319, KIAA1549, KIF11, KIF13A, KIF18B, KIF2A, KLHDC10, KNTC1, KRT18, KRT8, KTN1, LARGE1, LARP1, LBR, LDLR,
LGR4, LIMS1, LIN9, LMAN2, LMCD1, LRBA, LRCH1, LRP11, LSM14A, MAP1B, MAP2K1, MAP3K20, MAP7, MAPKAP1, MARCKS, MAST2, MATN2, MBD5, MBNL1, MBOAT7, MCM8, MEGF9, MESD, MFHAS1, MGST1,
MIS18BP1, MKI67, MKLN1, MLLT3, MON2, MOSMO, MPG, MPRIP, MSH6, MSRB3, MTA3, MTCL2, MTDH, MTHFD1, MYL6, MYO10, MYO1B, MYO1E, MYO5C, MYOF, MZT2A, NAA25, NAA50, NAB1, NAMPT,
NCAPD2, NCEH1, NCOR1, NEDD4L, NEK6, NEO1, NF1, NFATC2IP, NFIB, NHSL1, NINL, NIPSNAP1, NLN, NOVA1, NPAS2, NQO1, NR3C1, NRCAM, NRIP1, NRP1, NUAK2, NUCB1, NUDT5, NUFIP2, NUP210,
NUP88, NUP98, NUSAP1, OFD1, OPA3, OS9, OSGIN2, OTUB1, PAFAH1B1, PARD3, PAWR, PBX3, PCDHB16, PCM1, PCSK5, PDS5A, PDS5B, PFN1, PHIP, PIBF1, PKM, PKP4, PLCB1, PLCE1, PLCXD3,
PLD5, PLEKHA5, PLEKHA6, PLOD1, PLPP1, POFUT1, POLE, POLR2B, POLR2L, POU2F1, PPP2R2A, PPP2R5C, PPP2R5E, PPP3CA, PRC1, PRDX1, PRIM2, PRKCI, PRKDC, PRMT3, PROC, PRR11, PRRC2C, PSMD4, PTGR1,
PTK2, PTPRG, PTPRM, PTTG1IP, PUM1, R3HDM2, RAB2A, RAB40C, RAD51B, RAI14, RASA2, RBM47, RBSN, RFWD3, RFX7, RGS20, RHBDD2, RNF213, RNF43, ROCK1, ROCK2, RPL32, RPL38, RPL4, RPLP1,
RPS2, RPSA, RSPO3, RSRC2, RTN3, RTN4, RUSC2, S100A10, S100A4, S100A6, SACK1D, SCAF4, SCARA5, SCFD2, SCMH1, SCML2, SCYL2, SDK2, SELENOI, SEPTIN9, SERPINA2, SESTD1, SET, SETD1B, SETD5,
SGO2, SIK3, SINHCAF, SKA2, SKIC3, SLC35D4, SLC44A1, SLC7A11, SLC7A5, SLCO3A1, SMC4, SNX24, SNX4, SNX8, SOS2, SPATS2L, SPIDR, SPTBN1, SREK1IP1, SRGAP2, SRPK2, SSBP3, SSH2, ST3GAL2, STAT3,
STAT5B, STIL, STX12, SUCLG2, SYNM, SYPL1, SYT1, SYTL4, TAF15, TAOK3, TEAD1, TGFBR2, TIMELESS, TIMM44, TKT, TLE1, TLK1, TM4SF20, TMBIM4, TMCC1, TMEM156, TMPRSS4, TNRC6B, TNS3, TOM1L1,
TOP2A, TOP2B, TPM4, TRAF3, TRAM1, TRAPPC9, TRIM33, TRIM44, TTC23, TTLL10, TUBD1, TUBGCP2, TXN2, TXNRD1, TYW1, UBA2, UBA52, UBE2E1, UBE2G1, UBE2N, UBL4A, UGDH, ULK2, UNC45A, USP14,
USP34, UXS1, UXT, VEGFB, VKORC1L1, VOPP1, VPS13A, VPS13B, VPS72, VTI1A, VWA8, WDHD1, WDR62, WWOX, ZC3H15, ZEB1, ZFP36L1, ZFR, ZKSCAN1, ZMYND11, ZNF207, ZNF280D, ZNF592, ZNF668, ZSWIM6

Down-regulated or lower (499):
AGR2, SNX29, PCED1B, GTF2I, ARHGAP12, ZBTB20, SEMA3C, PDE10A, ALDH1A1, RBM41, FRK, TBC1D8, TP63, USP36, AGPAT5, CCNYL1, FBXW8, ABCA5, DCBLD2, EFL1, SUMF2, TOM1L2, MCU, SLC2A3, NEK7,
BNC2, FNDC3A, KLF3, RPL37, DYNC2I1, PLCH1, SEC11A, NFAT5, SUCLG1, CACNA1D, CDC27, NAP1L1, DSPP, GGNBP2, SSR1, PCDH9, EHBP1, NUP62CL, BRMS1L, MAP2K5, YTHDF2, HNRNPD, CAPNS1, NRAS, RPS11,
SMURF1, SCCPDH, SLMAP, RPS6KA3, ST6GAL2, IDE, LMTK2, MAP4K3, MUC5B, DLGAP4, GOLGA4, GTF2IRD1, PAPPA, TMTC2, MCTP1, FCGBP, THRB, CCNT1, PRPSAP2, UCK2, ENSA, USP53, GOLM1, SCAF11, PIGB,
PSMA3, RPS7, CUL4A, NRG1, ASXL1, HMGA1, PATJ, PRPF38B, VCAN, SANBR, THSD7A, CNTNAP3B, SLC16A4, NDE1, GOLGB1, TRA2A, FER, TSLIG1, DYNC2H1, ETNK1, TTC7A, LRRK1, CYP2S1, MTHFD1L, EDARADD,
EXT1, DNM2, HIP1, CLU, DMXL1, PHGDH, GABRB3, SEC23IP, FN1, EMC3, FUS, ICE2, PTBP2, MARK3, FAF2, CPT1A, PDXDC1, SLC23A1, TLN2, TULP4, SEPTIN11, RAP1B, RNF145, HNRNPC, PRPF3,
ILKAP, TFRC, SLTM, BCAS1, EVA1C, ACSL3, EIF2S3, OLA1, NTS, TMEM165, LAMP2, ITPR2, PSME3IP1, TFPI, ELOVL5, RPLP2, LLGL2, PPCDC, HMGCR, SLC22A3, ESF1, GSPT1, LONP2, CASP8AP2, SLC7A1,
ACTG1, CLDN2, WWTR1, USP3, NPC1, LRIF1, ZNF398, SHANK2, NPEPPS, IQGAP1, YWHAQ, ABCC3, PRKRIP1, PTPN11, HOMER2, PDLIM5, KYNU, FZR1, SEZ6L2, KDM1A, PSMF1, KMT5B, PSD3, PPP3CC, DCAF7,
RRBP1, CD44, RNF34, FRMD3, EFNA5, LPAR1, DENND5A, LPGAT1, PCCA, RAP1GAP2, RAD9A, HBP1, ATRN, FBXO11, CP, MYO18A, BMPR2, RHPN2, MEIS3, URI1, ADD3, BSG, BNIP2, AKT3, CARS1,
VIM, TANC2, NTN4, APTX, MTUS1, AP2A2, HEATR5B, PALLD, EEF1D, ANKRD16, RPS20, LIMD1, USP9X, PSME4, MYADM, ZBTB35, MPHOSPH9, NETO2, VPS54, ZZEF1, ZMYM4, SLC12A2, BRAF, TRPC4AP, PDIA4,
LETMD1, PRKCA, AVL9, NOSIP, LUZP1, PTPRK, HMBOX1, TCF12, TMOD3, EPB41, TPM1, RBBP8, MYH9, DOCK1, SF3B3, ERC1, EML4, UBAP2, GRAMD1B, SNRPD3, KIAA0319L, KDM3B, BCAS3, PCNX2, GSE1,
AKAP12, ST3GAL1, SPRED2, WWC2, PLAA, CLINT1, RAB11FIP1, TFCP2, FOXK1, AARS1, TASOR2, NDUFS1, UBE2D2, BAIAP2L1, TNFRSF10B, FNDC3B, RCOR1, UTP6, SPAG9, KLF13, VPS13C, EHD2, SPSB1, PHTF1, BTG1,
CCDC88A, KIF21A, ANO5, YWHAZ, LIMCH1, SPPL2A, FKTN, LGALS12, PHF21A, GALNT15, RPS19, RORA, PROS1, PSEN1, FBXL20, ITGA6, FSTL4, SCFD1, ARID4B, FHIT, ARPC2, RICTOR, PTGS2, SBF2, BCAT2,
TM4SF4, UNK, SMOC1, SDHC, IMMP2L, RABL6, CCT4, N4BP2L2, PTPRF, DSTN, TBL1XR1, SMAD3, NBEAL1, TSG101, BRD3, ZC3H14, EML2, CPLX2, CYRIB, HSPA5, RNPS1, BMPR1B, NEK9, TMED10, TTC19,
BAZ2B, CCDC57, SKIL, AXL, SMG9, TAOK1, CHGB, PDE8A, TGFBR3, WDFY2, GFPT1, SEC23A, BPTF, SREBF2, BCL2L1, SCAMP2, RPL15, ITGB5, WDR26, SRBD1, PLAUR, MUC5AC, ZNF638, TAPBP, HLCS,
SFTPA2, P4HB, STRN, RPS6, SETD2, UTRN, GPCPD1, CA12, UEVLD, ARF4, MBTD1, NSD1, CLASP2, CARNMT1, ARHGEF28, MFF, ACOT7, ALDH3A1, HECTD4, GRAMD1A, STX18, COPA, RNF19A, ZNF652, SRGAP1,
IGF2BP2, SMAD2, APPBP2, PIGL, TUT7, MDM2, RBFOX2, RPS14, RNF4, ETFA, TMSB10, RTTN, ZMYND8, RPL7A, THSD4, INTS10, SECISBP2, RPLP0, CKAP4, RPL37A, ATXN2, OGA, PPM1H, GANAB, RAB1A,
ITGA3, LAMC1, CD63, LRPPRC, KDM5B, GPATCH8, PDE4D, PMM2, ECHDC2, EIF3A, IGFBP4, CREB3L2, BABAM2, ARHGAP26, CHD6, LIN28B, PTGES2, RNF115, USP33, MIA2, LMTK3, LOC112694756, PICALM, TMEM123, LAMB1,
ZMAT4, XRCC5, PMEPA1, SVIL, BASP1, SEPTIN6, YME1L1, ATXN10, NOP53, PER2, SHTN1, TMC5, GORASP2, FAM13B, ACAD10, SMOX, FERMT2, POLR2A, RPL8, TUBA1C, LRMDA, JDP2, SH3RF1, GPRC5A, HIPK2,
LUC7L, DARS1, TNKS2, ITGB1, ERCC6L2, METTL16, KCNT2, MTR, KANSL1, GGA2, AP1G1, SQSTM1, PTPRS, ABCC4, RPS16, JMJD1C, FAM107B, FOSL1, IQCJ-SCHIP1, CLPX, SYNGR2, DIAPH3, YWHAE, DYNC1H1, VMP1,
RPS5, PAN3, WASHC4, ANKRD44, ECPAS, NOP58, SLA2, SMURF2, OXSR1, MAPK1IP1L, THADA, TM4SF1, SSR2, RIN2, OSBPL9, PCBP2, HSP90B1, SLC22A23, LUC7L3, PLEC, GRB10, SHLD1, PPP1R9A, MLPH

Gene list: A549 PELITINIB 100NM 24H
